Organism: Homo sapiens
Source: Enrichr library RummaGEO DrugPerturbations 2025
Set type: genes differentially expressed after treatment with a drug or compound
Resource: https://rummageo.com/

Up-regulated or higher (477):
AASDHPPT, ABCA1, ABHD15, ABHD4, ACBD3, ACTA2, ACTN2, ACTR8, ADCK2, AGBL5, AJUBA, AK1, AMOTL2, AMZ2, ANKRA2, APAF1, APOBEC3C, APTX, ARL14EP, ARMCX6, ARPC2, ASDURF, ATF3, ATOX1, ATP6AP2,
ATP6V1B2, ATP6V1D, ATRIP, AZIN2, B2M, BBC3, BBS4, BCAS2, BEX2, BLOC1S2, BNIP3, BORCS7, BRMS1L, BSCL2, BTBD10, BTG2, BTG3, C1orf50, C6orf89, CABYR, CAMLG, CASP3, CAVIN2, CCDC107, CCDC134,
CCDC174, CCDC184, CCDC34, CCDC43, CCDC90B, CCL24, CCN3, CCNG1, CD40, CD83, CDIP1, CDPF1, CEACAM1, CECR2, CENPW, CES2, CHMP4C, CHST2, CLDND1, CLN8, CMBL, COL17A1, COQ10B, CROT, CRTAC1,
CSK, CSNK2B, CSRNP2, CT45A10, CTR9, CTSE, CTU1, CYFIP2, CYTH2, DDIAS, DDOST, DEPDC7, DGAT1, DGCR6L, DGKZ, DHRS7, DMD, DMRTA2, DNAI3, DNAJC21, DNAJC30, DPF1, DPH1, DPYSL4, DRAM1,
DSC3, DUSP6, DVL3, DYNLT4, E2F7, EDA2R, EFCAB10, EGFL7, EIF1AD, EIF2AK2, EMILIN3, EMX1, EPHB6, EPM2AIP1, EPN3, EPS8L2, ESS2, FABP5, FAM228B, FAM43B, FASN, FAU, FAXDC2, FBXO22, FBXO44,
FBXW7, FDX2, FDXR, FHL2, FLYWCH1, FNDC5, FOSL1, FOXL2, FRMD8, FRS2, FUCA1, GADD45A, GAMT, GATA2, GDF15, GLTP, GMIP, GOLT1B, GPATCH2L, GPATCH4, GPRC5A, GRHL3, GTF2A2, GVQW3, H4C15,
HBEGF, HCCS, HDIP1, HES2, HEYL, HLA-A, HLA-E, HMOX2, HOXB13, HOXC10, HOXC13, HOXC6, HOXC9, HSPA4L, HSPH1, HUS1, IER5, IFFO1, IKBIP, INKA2, INPP1, INSYN2A, IRF1, IRF5, IRGQ,
IRX5, ISCU, JAGN1, KCNJ8, KLHDC1, KLHDC7A, KLRG2, LACC1, LACTB, LCE1E, LGALSL, LIN9, LLGL1, LMO7, LRP10, LRRC37B, LYNX1, MAD2L2, MAMDC4, MAP1LC3A, MAP9, MAPK8IP1, MAT2B, MC1R, MCAT,
MCL1, MDM2, MGME1, MICA, MICALL1, MIMS2, MLF1, MLLT3, MNMIP1, MOCS2, MOCS3, MOGAT3, MRM2, MRPL30, MRPL32, MRPL33, MRPL44, MRPL49, MTSS2, MXD4, NADSYN1, NANOS1, NAPG, NEFM, NEU3,
NEXN, NFKBIE, NME1, NOP9, NOPCHAP1, NPEPL1, NPIPB12, NRIP3, NTPCR, NUDT17, NXF1, OGA, OGFOD1, OPTN, ORAI1, OXTR, P4HA2, PA2G4, PADI1, PBDC1, PCNA, PDE12, PDE6C, PDRG1, PDZD7,
PEA15, PERP, PEX16, PGF, PHACTR3, PHLDA3, PHLDB3, PHYH, PLCXD2, PLEKHA8, PLK2, PLK3, PLXNB3, PMAIP1, PNKD, PNRC1, POLG2, POLH, POLR1E, POLR2A, POLR2D, POLR3GL, POM121C, POMZP3, POPDC1,
PPM1D, PPP1R2B, PPP1R3C, PPP2CB, PPP2R5D, PPY, PRCC, PRKAB2, PRKD2, PRKRIP1, PROCR, PROSER2, PRXL2A, PTRH2, PYDC1, R3HCC1, RAB21, RAB29, RAB5B, RABGEF1, RALGAPB, RALGDS, RAP2B, RAPGEF3, RASGRP4,
RBBP6, RBM34, RBM4B, RDH10, RETSAT, REXO2, RFK, RGS2, RHBDF1, RHCG, RHOBTB2, RIMBP3B, RINL, RIOK2, RIOK3, RNF114, RNF187, RNF19B, ROPN1L, RPL27A, RPP38, RPS19, RPS26, RPS27L, RRM2B,
RRP8, RTL10, RTL5, RWDD2B, S1PR2, SAP18, SAPCD1, SAV1, SBNO1, SCAF1, SCO2, SDC1, SDE2, SDHA, SEC14L2, SEC22A, SEC61A1, SELENOK, SEPTIN5, SERF1A, SERTAD1, SESN1, SESN2, SF3A3, SGCB,
SH2D2A, SIX3, SLC12A4, SLC13A1, SLC25A15, SLC25A17, SLC25A22, SLC27A4, SLC30A1, SLC30A3, SLC35E4, SLC35G2, SLC48A1, SLC52A1, SMG8, SMIM10L1, SMN2, SMTN, SNRNP25, SNRNP27, SNRPA1, SNX2, SOCS4, SOD1, SPRYD7,
SREK1IP1, SRL, SRP14, SRPK3, STARD10, STAT3, STK17A, STOM, STON2, STX12, STX6, SUGT1, SUPT7L, SUSD6, SWAP70, SYPL1, SYT14, SYVN1, TACR1, TCEAL6, TCEAL8, TCEAL9, TCP11L1, TEKT3, TERF2IP,
TF, TFAM, TFIP11, TGFBR1, THSD1, TIGAR, TIMM21, TIMM8A, TM7SF2, TM7SF3, TMA7, TMED1, TMEM150A, TMEM161A, TMEM185B, TMEM63B, TMEM92, TMEM98, TMPRSS7, TMTC3, TNFAIP1, TNFRSF10A, TNFRSF10B, TOR1A, TP53I3,
TP53INP1, TP53RK, TPM2, TRAF4, TRANK1, TRAPPC2L, TRIAP1, TRIM32, TRIP10, TRIP6, TRMT10C, TRMT6, TSLIG3C, TSPYL1, TSPYL2, TUFT1, TULP3, TUSC2, TYSND1, TYW3, UBE2Q1, UBFD1, UBXN11, ULBP2, UMPS,
UQCRHL, UTP3, VCF1, VSIG1, VSIR, WNT4, XPC, YBX3, YPEL3, YPEL5, ZDHHC4, ZDHHC9, ZFYVE1, ZKSCAN5, ZMAT3, ZNF195, ZNF280A, ZNF30, ZNF337, ZNF37A, ZNF416, ZNF480, ZNF547, ZNF564, ZNF579,
ZRSR2, ZWINT

Down-regulated or lower (764):
NEO1 GLIS3 RAB2A CCDC91 ASPH ARID4B GKAP1 CHAF1A MCM9 SLC39A11 CCDC7 ARHGAP9 UBE2E2 IL1R1 CCDC171 PSD3 INPP4B TSPAN14 DIP2C CAMK2D TAOK3 ARFRP1 FBXO15 ZEB1 CDC42BPA
SIL1 GARS1 DDX3X ANO10 RBM19 FGFR1 TCF7L2 VPS41 EML4 TBC1D22A CTNNBL1 GABRB3 MIS18BP1 GLI2 CACNA2D1 STX18 SMIM14 KCNQ5 TEAD1 SEL1L3 WDR70 CCNYL1 PARPBP PLEKHA7 IGF2BP1
OSBPL5 GPRIN2 CCDC88B HNRNPDL ACLY GOLGA8A PABPC4 ARB2A HFE PKIG PDE7B CFDP1 PDE3A NEBL PBLD NEK6 AUH CCNY CDCA7 AP3B1 SLC7A5 ATP1B1 GNB1 CBX3 DENND1A
PRR11 ID4 SLC4A4 YWHAZ PTGES3 YWHAE EXOC6B RNF213 PMEPA1 ZDHHC14 ATE1 MARS1 ARID1B TESC PDE1C ATXN10 B9D1 EXOC6 GCLM DOCK1 CHLSN BCL2L2 TCERG1 MTDH PYGB
SPIDR APBB2 SEL1L CDYL PRG2 TMTC2 DNM1 SEPTIN12 DCDC1 POU2F1 HSPA8 PRC1 RALGAPA2 TMEM45A SMG1 LRBA CNTRL OLA1 CCDC18 IFT74 WDTC1 GNPDA1 MAPKAP1 FZD8 FMNL2
MAGI3 TKT RBMX IFT80 ZNF609 ZFR PTPRM MRPS27 ATP9A TCF12 PTPRG BCAS3 PARVA ZFPM2 SFPQ PLCE1 HSPA5 CCNJL BCAT1 SLC25A13 ZSWIM6 PEG10 TPCN1 PDSS2 MKI67
SSBP3 CHCHD3 DCBLD2 SNX24 MAPT NCOR1 PTP4A2 FBXO17 CYP24A1 TPX2 MYO9B GCLC RNGTT RAD50 NME7 EEFSEC SYNCRIP NR3C1 TMPRSS4 WWC3 ABCC2 AK1 MCTP1 LRP6 CLDN22
PTPN13 ITPK1 ABCC1 LRP8 LAMA4 FKBP5 RSRC1 AURKA RHBDD1 KRCC1 ARHGAP21 MAP1B ENO1 TAF2 DGLUCY ATOH8 HNRNPM SLC22A3 SDR39U1 MDN1 SMYD3 QTMAN BICD1 ANKRD11 SUPT3H
MAP4 NRF1 SIPA1L1 DLGAP5 ITGB5 DENND5B WAC PYCR3 BAZ2B KCNH1 NFE2L2 FOXN3 EIF4G3 SPAG9 ID2 PACS2 GPHN SCLT1 DDX10 DST LARP1 GINS2 YAF2 TBC1D1 CENPE
ENOX2 CANX CCNB1 WDR76 PPP2R5C GPC6 DAZAP1 SRSF7 FARP1 DPEP2 MAP7D2 MED13L HOXA4 LASP1 ZWILCH STK24 YARS1 ILF3 HJURP HMMR PDGFRL EHBP1 ANKRD36 VTI1A MIPOL1
ALDH1A1 KIF4A SYT6 LHFPL2 FBXO24 HIRA UHRF1 LENG9 CEP83 TGOLN2 RBMS1 NDRG3 MAPK3 MZF1 TYW1 NCAPD2 R3HDM1 TAOK1 ENAH IFT88 DIAPH2 NGEF AAMDC DTD1 HNRNPA1
PAFAH1B1 SLC3A2 ROBO1 SLC7A1 KLHL4 NHS NBPF19 HUWE1 IGFBP3 CMTM8 CBLN2 DUT TRIO PPP2R2C HNRNPC NCOA2 ANKHD1 SLC38A6 MCM5 ASH1L SPA17 TAFA5 DOCK4 HECTD4 TSC22D3
SRSF1 RHOBTB1 AKT2 STIM2 ABCC4 MGLL PPP2R5E GTF2F2 TANGO6 PPARGC1B ITGB1 MTMR2 CMSS1 GNAL FRYL NCOA3 BNC2 FAM120A EFL1 SREBF1 LAMA5 ARHGAP18 PRKCSH THSD7A CHST11
UTRN RBM20 SLC38A1 ATF4 GALNT2 TMPO VAV2 EWSR1 TARS1 ZMIZ1 C16orf89 RSU1 ACTR3 ADCK1 RPS6KA5 MICAL3 DARS1 DNAAF11 LDHA EXT1 SLCO1B1 USP40 TPD52 DPYSL2 STK39
ERC1 NDUFAF2 H2AC6 RIN3 ITPR2 ARHGAP11A BABAM2 PARD3B LRRFIP2 CEP63 MPRIP SUCLG2 SOBP SNX14 PAX7 ANO6 PDS5B APBA2 ATP2B1 PRKCE GALNT15 STIM1 SIPA1L2 CTPS2 SCAPER
LTBP1 NPM1 RBPMS COG5 BANK1 LGR4 SPIRE1 CEP112 TTC3 SAPCD2 TPM4 MGMT CELSR1 FAM168A SERBP1 ANXA11 MYOM2 STAU2 SND1 UVRAG SMC4 ZNF618 CLIC4 VMP1 ANGPT1
FUT8 DDX17 SHB IMMP2L GTSE1 ST3GAL1 SRPK2 SH3PXD2B GGACT VKORC1L1 PRKCA CTBP2 ASAP1 LDLRAD3 AGPAT3 DYM ASPM LHPP FAF1 MEIS2 MGAT5 FBXW10B BAZ1B RPTOR PLCXD1
SVIL DHRSX TBC1D16 ZNF704 TBCK ITFG1 BPTF PDGFD HLCS DEGS2 CDC25B MPG IARS1 PARD3 KIF16B ANP32B HSP90B1 LIMCH1 AK5 DLG1 CMIP MTUS1 HNRNPA2B1 SNAP25 PCCB
SPRY2 ASAP2 TLN2 TMEM131L SLC22A23 LDLRAD2 MBOAT2 CCDC146 CLOCK IER5L LNX1 GLIPR1L2 TRIM16 ACACA AVEN MYO1E SMAD6 PTPRJ SHANK2 CABIN1 KIAA1549 BIRC6 ABTB3 SLC9D1 NVL
RGS5 CPLX2 EPS15 EFCAB13 TLK1 EXOC4 IGSF11 SLC25A26 FASN TRIM44 AARS1 MYLK TENM3 NAGLU MAFG WNK1 ALDH1L1 SLC35F3 PPP1R9A NSD2 CADPS2 MAN2A1 FER TNIK DIS3L2
TOP2A PTBP1 PRTFDC1 WWC2 IGFBP4 TULP4 PCLO C1orf21 KCTD1 CEP128 SH3KBP1 H2BC4 BBX NFIX MCM3 HHAT TCTN1 GATAD2A FRAS1 NT5C2 CLMP TXNRD1 WDFY2 AHI1 HNRNPH3
LRMDA CWC27 ERN2 TRNP1 SETD5 ATP11C FOXD4L5 KLF10 GUCA1ANB-GUCA1A RAPGEF1 PPP1R12B DEPDC1B TRAF3 PBX1 ATG10 CTIF TTC7A ELOVL6 SPECC1L IQSEC1 G2E3 UBL4A UBE2D2 MSRA LGALS12
PHF20 XRCC2 GATD1 RAP1GAP2 NRDC EEF2K LNP1 MICU1 ARHGAP35 MCM6 ALDH3A2 PFKP GABRA3 QTGAL HMOX1 NPAS2 ZNF214 NUSAP1 RFX3 CERS6 MSH3 NT5C1A CPPED1 CTNNA1 KMT2C
GRK5 CKAP5 XRCC4 MSN ATXN2 HSPG2 GRK6 KIAA1549L METTL15 HOMER1 DNAJC1 SMARCC1 DIAPH3 SYNE2 CNTN1 GIGYF2 PARVB FAM193A PIEZO2 AREG BMPR2 PEAK1 TAF4B KPNA3 CPQ
NLN ANXA2 NOP58 BRCA1 CCDC85C MAP3K20 ARHGAP26 TBC1D5 CEP152 RNF13 STX8 ACTN4 RBM14-RBM4 AARD PAQR5 R3HDM2 PREX1 RUMY3 MSRB3 KIF13A ALCAM XXYLT1 ATP8B4 ATXN1 ETV1
TRAPPC9 MAP2K5 BIRC5 HERC1 TBL1X ZNF827 IRS1 FAM120C NKX6-2 MYC KIF11 TXNDC16 UBE2R2 FNDC3B KIAA1671 KHDRBS3 NASP SEPTIN10 PCDHB16 IGF2BP3 SKAP2 SGO2 EHMT1 AP2A2 SEPTIN9
NCOR2 EPB41 HSP90AB1 PKIB DPH6 CSGALNACT1 COMMD10 CDC25C HACD2 RASSF7 E2F1 USP34 DDX46 THSD4 NUDT13 NDE1 STS TRA2B DEK LYRM7 CCHCR1 INO80 GK CD99L2 TOPBP1
PRKAR1B RBM39 UPP1 HNRNPD HIBADH SCFD2 FOCAD ST3GAL5 TRIOBP GNB1L ATP11A GGCX MAML3 NOC2L ACOT7 CA12 TSPAN9 PKP4 SLC7A11 NUCKS1 PTK2 PLK1 MEGF9 LIMS1 TMCO4
AGAP1 CENPF ACTG1 RPL22L1 PHKB PAPPA APP NRCAM PARN SPDYE1 TGFBR3 KIF18A ARL15 NAV1 PFKFB3 KIF14 CLVS1 QKI TYW1B BRD4 WRN FNBP4 PPM1L HS6ST1 SPATA32
TNS3 TDO2 FANCC ZNF362 THOC2 YJEFN3 LARGE1 LRIG1 TIMM13 ABCC3 SLC41A2 PDE4D HNRNPR WWC1 DCDC2 EPS15L1 CDC42BPB HNF1A HDAC4 GAS2L3 ANKH SH2B1 MLLT10 MYO1D MSI2
ZRANB3 TBC1D4 PTPRA PDE3B ALMS1 MPZ GRB14 PXDN KCTD16 ZCCHC7 LRP12 NINL H2AC25 GPR39

Set: GSE119978,GSE180930 2 V 8 CISPLATIN HUMAN
Study: GSE119978, GSE180930
